# AE-17-IZ62_0.1uM

Organism: Homo sapiens
Source: Harmonizome dataset NIBR DRUG-seq U2OS MoA Box Gene Expression Profiles
Set type: drug perturbation
Association: gene-drug perturbation associations by differential expression of gene following drug perturbation
Measurement: gene expression by RNA-seq

Dose=0.1uM, 5-(4-Meo-PH)-2H-pyrazole-3-carboxylic acid (3,4,5-tri-meo-benzylidene)-hydrazide (Novartis, 5726113)

Increased expression (4):
ARF6, PGK1, RPL11, SDF2L1

Decreased expression (5):
- CCDC167 (coiled-coil domain containing 167)
- UBE2C (ubiquitin conjugating enzyme E2 C)
- NME1-NME2 (NME1-NME2 readthrough)
- CLU (clusterin)
- COX8A (cytochrome c oxidase subunit 8A)

Link: https://pubchem.ncbi.nlm.nih.gov/compound/5726113
